Organism: Homo sapiens
Source: Enrichr library LINCS L1000 Chem Pert
Set type: genes differentially expressed after treatment with a drug or compound
Resource: https://clue.io/

Up-regulated or higher (50):
- ZNF217 (zinc finger protein 217)
- PCCA (propionyl-CoA carboxylase subunit alpha)
- HBP1 (HMG-box transcription factor 1)
- AZGP1 (alpha-2-glycoprotein 1, zinc-binding)
- TGIF1 (TGFB induced factor homeobox 1)
- LOC100272216
- TM4SF1 (transmembrane 4 L six family member 1)
- PTPN6 (protein tyrosine phosphatase non-receptor type 6)
- MYB (MYB proto-oncogene, transcription factor)
- CLMN (calmin)
- FOXO3 (forkhead box O3)
- MTSS1 (MTSS I-BAR domain containing 1)
- DKK1 (dickkopf Wnt signaling pathway inhibitor 1)
- PSD3 (pleckstrin and Sec7 domain containing 3)
- CCNG2 (cyclin G2)
- TSC22D3 (TSC22 domain family member 3)
- DUSP1 (dual specificity phosphatase 1)
- NINL (ninein like)
- TSPAN4 (tetraspanin 4)
- H2BC8 (H2B clustered histone 8)
- CDKN1B (cyclin dependent kinase inhibitor 1B)
- AKAP9 (A-kinase anchoring protein 9)
- PDLIM5 (PDZ and LIM domain 5)
- MBNL2 (muscleblind like splicing regulator 2)
- PDCD4 (programmed cell death 4)
- ALDH1A1 (aldehyde dehydrogenase 1 family member A1)
- HSPA2 (heat shock protein family A (Hsp70) member 2)
- LAMB1 (laminin subunit beta 1)
- NDRG1 (N-myc downstream regulated 1)
- IRS2 (insulin receptor substrate 2)
- CXCL8 (C-X-C motif chemokine ligand 8)
- AFF1 (ALF transcription elongation factor 1)
- KLHL24 (kelch like family member 24)
- CA12 (carbonic anhydrase 12)
- GLUL (glutamate-ammonia ligase)
- GARRE1 (granule associated Rac and RHOG effector 1)
- HMGB2 (high mobility group box 2)
- MAP7 (microtubule associated protein 7)
- ABCA1 (ATP binding cassette subfamily A member 1)
- RNMT (RNA guanine-7 methyltransferase)
- MTUS1 (microtubule associated scaffold protein 1)
- LSM5 (LSM5 homolog, U6 small nuclear RNA and mRNA degradation associated)
- EPCAM (epithelial cell adhesion molecule)
- PLSCR4 (phospholipid scramblase 4)
- SFRP4 (secreted frizzled related protein 4)
- GRB7 (growth factor receptor bound protein 7)
- FBN2 (fibrillin 2)
- FXYD2 (FXYD domain containing ion transport regulator 2)
- HNMT (histamine N-methyltransferase)
- ABCG1 (ATP binding cassette subfamily G member 1)

Down-regulated or lower (55):
ACTN1, AHR, ALDOB, ANXA10, BMP2, BST2, CCL5, CCN1, CCNE2, CDC25A, CDC42, CLTB, COL4A5, CSTA, CXCL10, CYP4B1, DEFA4, DNAJB1, EIF5A, ENO1, EPHA3, FLRT3, FN1, GATA2, GBP1,
GPM6B, HBB, HOPX, HSD17B2, HSPA1A, ID1, ID3, IFI44, IFI6, IRF8, ISG15, L1CAM, MICAL2, MYBL1, MYH10, PARP2, PEA15, PFN2, PHLDA2, PPP1R3C, PSCA, PSIP1, STAT1, TARP, TBX2,
THBS1, TNFRSF12A, TPSAB1, TUBB2A, TUBB6

Gene list: LJP006 SKBR3 3H-PI-103-10
